# CACNA2D2

Organism: Homo sapiens
Source: Harmonizome dataset CM4AI KOLF21J CRISPRi Gene Perturbation Atlas
Set type: gene perturbation
Association: gene-gene perturbation associations by differential expression of gene A following perturbation of gene B
Measurement: gene expression by RNA-seq

calcium channel, voltage-dependent, alpha 2/delta subunit 2. Calcium channels mediate the entry of calcium ions into the cell upon membrane polarization. This gene encodes the alpha-2/delta subunit of the voltage-dependent calcium channel complex. The complex consists of the main channel-forming subunit alpha-1, and auxiliary subunits alpha-2/delta, beta, and gamma. The auxiliary subunits function in the assembly and membrane localization of the complex, and modulate calcium currents and channel activation/inactivation kinetics. The subunit encoded by this gene undergoes post-translational cleavage to yield the extracellular alpha2 peptide and a membrane-anchored delta polypeptide. This subunit is a receptor for the antiepileptic drug, gabapentin. Mutations in this gene are associated with early infantile epileptic encephalopathy. Single nucleotide polymorphisms in this gene are correlated with increased sensitivity to opioid drugs. Alternative splicing results in multiple transcript variants encoding different isoforms. [provided by RefSeq, Mar 2014] (NCBI Entrez Gene Database, 9254)

Increased expression (227):
DAW1, SERPINB8, KLHDC1, FPR1, SUMO4, TMEM215, NMBR, EFCAB3, TSPAN8, CRHR1, ABCB11, LGALS7B, KCTD11, GMNC, KLK6, MYT1L, PABPC4L, TNNI1, SYCP1, PCDH20, DNAH1, MYBPHL, ZSCAN5B, ASPA, C19orf67,
PDZD9, GLYAT, SHCBP1L, WDR5B, PAX2, KCNJ9, SCGN, ELSPBP1, CCL5, SLC46A2, AZGP1, TRIM15, TNFSF15, TAL2, SHE, S100A5, NPIPA7, IL2RA, ATOH1, TPPP, PRR22, IL18R1, STAP1, TLDC2, GBP3,
SOWAHB, C8orf74, SLC9C2, ANKRD34A, TRPV6, TMC2, GLRA3, RGPD3, KIAA2012, OXCT2, NISCH, NEUROG2, DDX53, AKR7L, SPEGNB, ELOVL3, MUSTN1, TMPRSS5, TMPRSS4, IGSF22, PCP4L1, SPMIP2, DYNAP, COX8C, FKBP6,
ZNF726, OTOF, SYT15B, MDFIC2, H3C13, GREP1, H4C14, GLYATL1B, GSTT4, HTD2, HAO2, ARMC12, TIMD4, FOXD2, ELAVL4, DDX43, USH1G, ANGPT4, PLVAP, LURAP1L, SLC6A3, CDH5, FOXD1, SLC35D3, PCDHB11,
CCR7, C6orf118, FAM186A, APOBEC4, TACSTD2, CBLN3, RAB11FIP1, OR7C1, PCDHB10, PROKR1, LEP, CERKL, TTC9B, LMOD3, PCDH12, P2RX3, LRRK2, MLIP, KLK2, SPATA9, CHRNA2, ENTPD8, RSPH10B, BCL2L1, AQP7,
AQP6, CYP2C18, CXCR4, ANKRD65, DUOX2, WFDC8, NPFFR1, NIPAL4, PTPN22, OCM, RIPPLY2, UBE2J1, TTC24, C22orf31, DRC7, SRD5A1, GCNT1, GALNTL5, KRTAP2-3, SEZ6L, C10orf105, OTP, PCDHAC1, ANKRD55, SCNN1B,
PDCD1LG2, FCRL4, DMRT1, DCT, GSC2, MSMP, OPTC, RIMS4, SHISA3, OR56B4, NLRP5, FUT3, FUT6, TBC1D28, DMTN, KIF12, HSPB9, TRPM1, CD86, FGF9, PPP1R3C, FRMPD1, SERPINC1, LHB, TEX38,
LY6G5C, STOML3, TSKS, VMAC, GAB3, ANKRD30B, MR1, TPRX1, KRTAP5-11, TMEM132D, NOG, NPR3, HIGD1C, GABRD, OXGR1, MAFG, LCT, AMIGO1, LDLRAD2, TTC38, CNOT3, PIGF, PTCD3, NXN, CDR2,
RBP5, UGT8, GPR108, SLC29A1, IGSF23, PEAR1, CDH6, NCAN, EID3, ZSWIM4, FLVCR1, TSPAN12, ZBTB7A, ZNF567, TM9SF4, ETNK1, ITGA9, KLHDC10, DNMT3B, CES2, TOR1AIP2, KLK10, NOTCH1, GPR143, GNAI1,
THUMPD2, TBC1D8B

Decreased expression (123):
- AP4B1 (adaptor related protein complex 4 subunit beta 1)
- PARP9 (poly(ADP-ribose) polymerase family member 9)
- REC114 (REC114 meiotic recombination protein)
- MKX (mohawk homeobox)
- NKAP (NFKB activating protein)
- CACNB1 (calcium voltage-gated channel auxiliary subunit beta 1)
- WDR72 (WD repeat domain 72)
- LYPD1 (LY6/PLAUR domain containing 1)
- PLP2 (proteolipid protein 2)
- GRHL3 (grainyhead like transcription factor 3)
- BLOC1S5 (biogenesis of lysosomal organelles complex 1 subunit 5)
- TP73 (tumor protein p73)
- NPPC (natriuretic peptide C)
- SCN2B (sodium voltage-gated channel beta subunit 2)
- ERV3-1 (endogenous retrovirus group 3 member 1, envelope)
- LGALS3 (galectin 3)
- PLXDC2 (plexin domain containing 2)
- MAP7D2 (MAP7 domain containing 2)
- ASB16 (ankyrin repeat and SOCS box containing 16)
- TGFB3 (transforming growth factor beta 3)
- YY2 (YY2 transcription factor)
- TMEM82 (transmembrane protein 82)
- GSG1 (germ cell associated 1)
- TRIM47 (tripartite motif containing 47)
- CRIP1 (cysteine rich protein 1)
- CELA1 (chymotrypsin like elastase 1)
- SMOC1 (SPARC related modular calcium binding 1)
- DNAI2 (dynein axonemal intermediate chain 2)
- LCAT (lecithin-cholesterol acyltransferase)
- GBGT1 (globoside alpha-1,3-N-acetylgalactosaminyltransferase 1 (FORS blood group))
- ALX3 (ALX homeobox 3)
- TASOR2 (transcription activation suppressor family member 2)
- CRACD (capping protein inhibiting regulator of actin dynamics)
- SELENOO (selenoprotein O)
- COPS9 (COP9 signalosome subunit 9)
- IRAG1 (inositol 1,4,5-triphosphate receptor associated 1)
- NPIPA6 (nuclear pore complex interacting protein family, member A6)
- REELD1 (reeler domain containing 1)
- FIMP1 (fertilization-influencing membrane protein 1)
- FBXO24 (F-box protein 24)
- CNTN5 (contactin 5)
- CLIP4 (CAP-Gly domain containing linker protein family member 4)
- GAS1 (growth arrest specific 1)
- LYSMD2 (LysM domain containing 2)
- SLC9D1 (solute carrier family 9 member D1)
- TLR5 (toll like receptor 5)
- HBQ1 (hemoglobin subunit theta 1)
- FAS (Fas cell surface death receptor)
- RBM46 (RNA binding motif protein 46)
- POP5 (POP5 ribonuclease P/MRP subunit)
- IRF2-DT (IRF2 divergent transcript)
- TRAF3IP3 (TRAF3 interacting protein 3)
- ZDHHC11B (zDHHC palmitoyltransferase 11B (putative))
- RPAP2 (RNA polymerase II associated protein 2)
- ABCG2 (ATP binding cassette subfamily G member 2 (JR blood group))
- SVOPL (SVOP like)
- SLC25A4 (solute carrier family 25 member 4)
- EPHA3 (EPH receptor A3)
- EGR1 (early growth response 1)
- EMILIN1 (elastin microfibril interfacer 1)
- CDK20 (cyclin dependent kinase 20)
- CPSF4L (cleavage and polyadenylation specific factor 4 like)
- TIGD3 (tigger transposable element derived 3)
- CRYBB3 (crystallin beta B3)
- VANGL1 (VANGL planar cell polarity protein 1)
- LMNA (lamin A/C)
- CABP1 (calcium binding protein 1)
- TMEM45B (transmembrane protein 45B)
- LIF (LIF interleukin 6 family cytokine)
- NAT2 (N-acetyltransferase 2)
- ORM2 (orosomucoid 2)
- ZNF534 (zinc finger protein 534)
- QRFP (pyroglutamylated RFamide peptide)
- SMNDC1 (survival motor neuron domain containing 1)
- ALAS2 (5'-aminolevulinate synthase 2)
- SDR42E2 (short chain dehydrogenase/reductase family 42E, member 2)
- FAT2 (FAT atypical cadherin 2)
- ABCD1 (ATP binding cassette subfamily D member 1)
- STYK1 (STY kinase 1)
- SNTB1 (syntrophin beta 1)
- HPS6 (HPS6 biogenesis of lysosomal organelles complex 2 subunit 3)
- CLIC6 (CLIC family member 6)
- CLVS1 (clavesin 1)
- KCNJ3 (potassium inwardly rectifying channel subfamily J member 3)
- CCDC88B (coiled-coil and HOOK domain protein 88B)
- USP27X (ubiquitin specific peptidase 27 X-linked)
- FCHSD1 (FCH and double SH3 domains 1)
- PKNOX2 (PBX/knotted 1 homeobox 2)
- FANCA (FA complementation group A)
- CRYBG3 (crystallin beta-gamma domain containing 3)
- SLC35B4 (solute carrier family 35 member B4)
- ARHGAP27 (Rho GTPase activating protein 27)
- AMER1 (APC membrane recruitment protein 1)
- DHX58 (DExH-box helicase 58)
- H2BC18 (H2B clustered histone 18)
- CLIC4 (CLIC family member 4)
- DOCK2 (dedicator of cytokinesis 2)
- ENOSF1 (enolase superfamily member 1)
- MTX2 (metaxin 2)
- ATPAF2 (ATP synthase mitochondrial F1 complex assembly factor 2)
- THEM4 (thioesterase superfamily member 4)
- SLC2A4 (solute carrier family 2 member 4)
- LIX1L (limb and CNS expressed 1 like)
- RELB (RELB proto-oncogene, NF-kB subunit)
- PHKA2 (phosphorylase kinase regulatory subunit alpha 2)
- YWHAH (tyrosine 3-monooxygenase/tryptophan 5-monooxygenase activation protein eta)
- TCL1A (TCL1 family AKT coactivator A)
- SNCA (synuclein alpha)
- RFTN2 (raftlin family member 2)
- PRKDC (protein kinase, DNA-activated, catalytic subunit)
- SETDB1 (SET domain bifurcated histone lysine methyltransferase 1)
- VAMP7 (vesicle associated membrane protein 7)
- WWC2 (WW and C2 domain containing 2)
- FUBP3 (far upstream element binding protein 3)
- CALM3 (calmodulin 3)
- TWF1 (twinfilin actin binding protein 1)
- MTUS2 (microtubule associated scaffold protein 2)
- LEO1 (LEO1 component of Paf1/RNA polymerase II complex)
- POLR2F (RNA polymerase II, I and III subunit F)
- KHDRBS2 (KH RNA binding domain containing, signal transduction associated 2)
- KDM2A (lysine demethylase 2A)
- FAM227A (family with sequence similarity 227 member A)
- BRD9 (bromodomain containing 9)
